SRCAP
Homo sapiens, Harmonizome dataset CM4AI KOLF21J CRISPRi Gene Perturbation Atlas

Snf2-related CREBBP activator protein. This gene encodes the core catalytic component of the multiprotein chromatin-remodeling SRCAP complex. The encoded protein is an ATPase that is necessary for the incorporation of the histone variant H2A.Z into nucleosomes. It can function as a transcriptional activator in Notch-mediated, CREB-mediated and steroid receptor-mediated transcription. Mutations in this gene cause Floating-Harbor syndrome, a rare disorder characterized by short stature, language deficits and dysmorphic facial features. [provided by RefSeq, Feb 2012] (NCBI Entrez Gene Database, 10847)

Set type: gene perturbation
Association: gene-gene perturbation associations by differential expression of gene A following perturbation of gene B
Measurement: gene expression by RNA-seq

Increased expression (216):
PCDHB13, SPINK4, DNASE1L2, OR1A1, MILR1, GLYAT, UPB1, RIMBP2, TNFSF15, CRISP1, ZNF503, VTN, NKX2-5, ACTL10, LBHD1, CYP26C1, HBA2, CFHR1, SIX3, NAPSA, ENAM, CLEC19A, SLC25A45, PROB1, ACOT12,
TRPC5OS, AVP, SP5, RPEL1, ETV7, ARSH, FGF7, SMCO1, C1GALT1C1L, OR5V1, PERM1, PAX8, PAX6, XCL1, ASB12, DIRAS3, GYPE, NCKAP1L, SMIM9, FXYD2, C5orf52, CIMIP2B, TCERG1L, SLC2A2, TMPRSS7,
TMPRSS6, NEURL3, SMPX, OR1C1, XKR3, GATA1, HOXC13, TUBGCP3, SPMIP1, EPCIP, SMIM32, C17orf113, IHO1, GK3, TMEM275, C3AR1, ST6GALNAC1, ACKR5, PRG4, MOV10L1, MIA, MYH13, NPIPB9, CXCL16, TMEM236,
LIX1, C3orf80, DAO, NXPE1, SLAMF1, KLRF1, LRRC73, OR2D2, STARD6, OOSP1, PTH, CLEC17A, SPDYC, C6orf118, FAM186A, TRIM60, GPRASP1, CT55, MAB21L1, FAM209A, SHISA8, COX7B2, ISL1, CHI3L2, PPP1R14D,
HLA-DQA1, MESP1, ALDH3B1, IL36R, MUC17, RNF112, EXTL1, C11orf96, AQP6, BPIFB4, ADAM2, GLT1D1, NPFFR1, SPINK9, IL9R, FGR, SCNN1B, IGIP, POU4F1, HLA-G, TM4SF19, CLEC18B, PATL2, SMPD3, GOLGA8K,
CRTAM, LGALS12, ORM1, NXF2B, VAV1, PRSS38, GPR61, PRTN3, SLC6A20, CA5A, IDI2, LHX5, MOBP, SLC36A3, NACA2, PLA2G4D, ONECUT3, STOML3, ZMYND10, OR4M2, TRPM5, HSPB9, ZPLD1, PRSS57, MMP13,
KRT12, BPIFC, SLC25A52, MS4A12, KCNK9, ICAM2, ZNF534, ANKRD62, GGN, FOXP3, CHAT, SLC34A1, MAPK11, HCRTR1, PCYT1A, SGMS2, SLC30A10, PRSS3, DNAH1, SCN10A, COPS6, STYK1, CENATAC, STARD3, ING3,
CFAP36, HDIP1, ME3, LEPR, MSH2, NFKBIZ, SNAP25, RAMACL, POU5F2, ASB16, UCP3, C4orf50, NR1I3, RHOB, SALL2, POU6F1, TRIP11, GSTCD, ZFP30, TLDC2, FAM221A, MEP1B, NEIL1, JAZF1, USP45,
CYP3A7, HEATR5B, TRAPPC5, FAH, WDR83, TBP, KATNA1, H2AC13, GLYATL1, ARAP1, SPIDR, DPH1, PDCD6IP, VPS13C, IRF2BP1, NPIPA1

Decreased expression (111):
- JAG2 (jagged canonical Notch ligand 2)
- MARCHF9 (membrane associated ring-CH-type finger 9)
- SLC27A6 (solute carrier family 27 member 6)
- ABI3 (ABI family member 3)
- KCNJ12 (potassium inwardly rectifying channel subfamily J member 12)
- NCBP1 (nuclear cap binding protein subunit 1)
- FOXL2NB (FOXL2 neighbor)
- ZNF32 (zinc finger protein 32)
- SERTM1 (serine rich and transmembrane domain containing 1)
- CPLX1 (complexin 1)
- MPIG6B (megakaryocyte and platelet inhibitory receptor G6b)
- DDX53 (DEAD-box helicase 53)
- GIT1 (GIT ArfGAP 1)
- TEX38 (testis expressed 38)
- DAND5 (DAN domain BMP antagonist family member 5)
- ACSM1 (acyl-CoA synthetase medium chain family member 1)
- CPB2 (carboxypeptidase B2)
- ZNF556 (zinc finger protein 556)
- MYOCOS (myocilin opposite strand)
- AHNAK2 (AHNAK nucleoprotein 2)
- VCX3B (variable charge X-linked 3B)
- HSPB6 (heat shock protein family B (small) member 6)
- GAPDHS (glyceraldehyde-3-phosphate dehydrogenase, spermatogenic)
- HHEX (hematopoietically expressed homeobox)
- LURAP1L (leucine rich adaptor protein 1 like)
- PCDHB4 (protocadherin beta 4)
- PDE7B (phosphodiesterase 7B)
- TUBB1 (tubulin beta 1 class VI)
- HCRTR2 (hypocretin receptor 2)
- DYDC1 (DPY30 domain containing 1)
- ZNF835 (zinc finger protein 835)
- CAGE1 (cancer antigen 1)
- ABCB1 (ATP binding cassette subfamily B member 1)
- ITGB3 (integrin subunit beta 3)
- ZC3H12D (zinc finger CCCH-type containing 12D)
- BHLHA15 (basic helix-loop-helix family member a15)
- KCNF1 (potassium voltage-gated channel modifier subfamily F member 1)
- CDH22 (cadherin 22)
- SFRP4 (secreted frizzled related protein 4)
- SPATA12 (spermatogenesis associated 12)
- DDX60 (DExD/H-box helicase 60)
- F11 (coagulation factor XI)
- PHEX (phosphate regulating endopeptidase X-linked)
- SAMD13 (sterile alpha motif domain containing 13)
- VPS50 (VPS50 subunit of EARP/GARPII complex)
- NPIPB5 (nuclear pore complex interacting protein family member B5)
- DDX25 (DEAD-box helicase 25)
- ZNF44 (zinc finger protein 44)
- ZC3H12A (zinc finger CCCH-type containing 12A)
- SLC25A20 (solute carrier family 25 member 20)
- GPC5 (glypican 5)
- HDGF (heparin binding growth factor)
- COLGALT1 (collagen beta(1-O)galactosyltransferase 1)
- FLVCR1 (FLVCR choline and heme transporter 1)
- DNER (delta/notch like EGF repeat containing)
- NIF3L1 (NGG1 interacting factor 3 like 1)
- HACL1 (2-hydroxyacyl-CoA lyase 1)
- ARMH4 (armadillo like helical domain containing 4)
- MFSD12 (major facilitator superfamily domain containing 12)
- PDSS1 (decaprenyl diphosphate synthase subunit 1)
- ICAM1 (intercellular adhesion molecule 1)
- ARFRP1 (ARF related protein 1)
- MAP2K5-DT (MAP2K5 divergent transcript)
- GPD1L (glycerol-3-phosphate dehydrogenase 1 like)
- PLAC8 (placenta associated 8)
- MTERF1 (mitochondrial transcription termination factor 1)
- SLC5A10 (solute carrier family 5 member 10)
- PYY (peptide YY)
- LIN54 (lin-54 DREAM MuvB core complex component)
- GRK7 (G protein-coupled receptor kinase 7)
- RUMY2 (RUMY family member 2)
- EID3 (EP300 interacting inhibitor of differentiation 3)
- SCRN3 (secernin 3)
- CSPG4 (chondroitin sulfate proteoglycan 4)
- LSM10 (LSM10, U7 small nuclear RNA associated)
- ERCC6 (ERCC excision repair 6, chromatin remodeling factor)
- SCD (stearoyl-CoA desaturase)
- ADH4 (alcohol dehydrogenase 4 (class II), pi polypeptide)
- GABRB1 (gamma-aminobutyric acid type A receptor subunit beta1)
- CACNG4 (calcium voltage-gated channel auxiliary subunit gamma 4)
- BBX (BBX high mobility group box domain containing)
- TEX264 (testis expressed 264, ER-phagy receptor)
- CDCA5 (cell division cycle associated 5)
- TTLL13 (tubulin tyrosine ligase like 13)
- ABLIM3 (actin binding LIM protein family member 3)
- MADCAM1 (mucosal vascular addressin cell adhesion molecule 1)
- CDKL4 (cyclin dependent kinase like 4)
- SLC5A11 (solute carrier family 5 member 11)
- IGFBP5 (insulin like growth factor binding protein 5)
- CREBZF (CREB/ATF bZIP transcription factor)
- DNAJC19 (DnaJ heat shock protein family (Hsp40) member C19)
- DAP (death associated protein)
- NICOL1 (NELL2 interacting cell ontogeny regulator 1)
- PLPP6 (phospholipid phosphatase 6)
- LGALSL (galectin like)
- TESK2 (testis associated actin remodelling kinase 2)
- AQR (aquarius intron-binding spliceosomal factor)
- ABL2 (ABL proto-oncogene 2, non-receptor tyrosine kinase)
- CCDC102A (coiled-coil domain containing 102A)
- BORCS5 (BLOC-1 related complex subunit 5)
- NSA2 (NSA2 ribosome biogenesis factor)
- ATOX1 (antioxidant 1 copper chaperone)
- TCAIM (T cell activation inhibitor, mitochondrial)
- ZDHHC3 (zDHHC palmitoyltransferase 3)
- ZNF740 (zinc finger protein 740)
- COMMD7 (COMM domain containing 7)
- DHFR (dihydrofolate reductase)
- SLC26A11 (solute carrier family 26 member 11)
- EXOSC7 (exosome component 7)
- PDE4D (phosphodiesterase 4D)
- RCHY1 (ring finger and CHY zinc finger domain containing 1)
